# atherosclerosis DOID-1936 human GSE43292 sample 508

Organism: Homo sapiens
Source: Enrichr library Disease Perturbations from GEO
Set type: genes differentially expressed in disease samples or models against controls
Resource: http://www.ncbi.nlm.nih.gov/geo/

Up-regulated or higher (329):
KNSTRN, DHCR24, PARP14, OR51B2, SULT1E1, SNORD116-2, HMGN2P46, CCL21, PAGE2B, OR1D5, SULT1B1, TAS2R45, GPR141, LOC100131541, FLJ44896, AGAP6, SNORD109A, G6PD, TIMD4, LMO3, TOMM6, CFI, THSD7A, TAS2R4, SVEP1,
FLJ44124, HDC, LINC00597, FCRLA, DCN, OR4F29, IGHA1, RNF213, ZNF521, AMPD1, LINC02901, COLQ, MIR145, MMRN1, OR56A5, C3, LINC00665, MMP8, GPR84, TMEM26, SNORD52, DDX60, P2RY12, ANP32A-IT1, ITGB7,
DEFA3, KLRC4, LHFPL1, ARRDC4, SELL, ABCB1, OAS2, HTR1F, TM4SF18, BANK1, GBP4, GREM1, OAS3, CXCL13, VWF, SLC38A4, RNASE2, FBXW7, SNX29P2, TXK, MYCT1, PLGLB1, CD163, RUNDC3B, MMP7,
ERVFC1-1, OR7E5P, SPINK1, RARB, CYYR1, IFIT3, ARF2P, EPSTI1, RNASE1, NUP210L, POLR1HASP, PTCHD4, DGKB, LOC100132099, DPP4, SLC9A9, SCFV, COL11A1, IBSP, SCIN, MIR223, IGHG4, MIR140, CCL13, NRN1,
NPFF, TLL1, STAB1, SPIC, GPC6, OCR1, LEF1, CRIPAK, TAS2R13, USP18, IGHD, LOC149373, SLC22A5, SELE, TENT5C, SIRPB1, IFI35, GPR52, OVOS2P, LGI2, STARD4, MZB1, FCRL5, CYSLTR1, PARP9,
JCHAIN, CCL8, ROBO2, ALPL, SAMSN1, DLX5, LGALS3BP, KRT35, LY6G5B, SRPX, CYP4Z1, IGLJ3, TPTE2, CMPK2, NPIPB3, LAMP5, TSPAN13, LPAR6, LYVE1, IGHM, FPR2, SAMD9L, RIGI, TSPAN7, DCSTAMP,
SIRAL2, XAF1, IL7, ARHGEF10, ORM1, IFITM1, ZFHX4, LOC100508226, TEK, IRF4, SIGLEC16, FLJ32742, ZFP57, ARHGAP20, AGAP5, KEL, LOC100130876, TDO2, OR5M10, MX1, IFIT2, CLC, IGHG1, SCAMP5, RBM14,
CAVIN2, NQO1, TTC23L, IL36B, HK2, IGF1, FLCN, EMCN, NAV3, NOSTRIN, ANKEF1, IGHV3-48, OAS1, ALDH1A2, HMOX1, KRTAP5-6, CD38, TAS2R46, ADCY10P1, AGAP7P, PIM2, OR2D2, DCC, LOC100131826, CX3CR1,
LINC00328, PTTG2, LY6E, RSAD2, MMP9, CCL15-CCL14, SLCO2A1, SND1-IT1, RASA4, MIR21, NRP1, SLC25A27, CDKN1A, SLC7A11, SIGLEC1, GSTT1, TMEM106A, ANKRD1, AGAP4, F13A1, PTGDS, C1orf162, TRIM6-TRIM34, ECRG4, C4A,
IL1RN, BMP6, OCLN, IGHV3-23, LOC100131131, CDK5RAP3, RALGPS2, LDB2, MMP13, DDX60L, OR9A2, RAPGEF4, PAX8-AS1, TRIM50, ABCB5, TSPAN33, EGFL6, OR51E2, IL12RB2, NAIP, HERC5, MX2, INE1, SLC5A4, HERC6,
IFIT1, EGFLAM, PSAT1, CHRDL1, OR2AE1, LOC441233, ZEB2, XBP1, TNFSF10, TGFBR3, CCL19, FABP4, ATP5MGL, MT4, IFI6, LOC100049716, ERAP2, XKR9, SP140, C4BPB, ADGRF5, CEMIP, PCDH12, CPA3, RSPO3,
CD163L1, IFI44L, ANPEP, GPR21, IGLV6-57, IFI44, ADGRG6, IGLL5, RASSF6, ZNF169, STAT1, IFI27, ADAM20P1, FCGBP, IFIH1, HLA-DOB, CNTNAP3B, TM4SF19, CYP39A1, SNORD13P2, GPAT3, IFITM10, LOC643923, FFAR4, STEAP4,
LPXN, PLAT, RTP4, CXCL10, PLVAP, LOC613037, IGK, DERL3, WHR1, SNORD7, MME, IGKC, ROR2, MIR192, APLNR, SLC15A2, GZMB, CD200R1, CD79A, ASPA, C7, CLLU1-AS1, SEMA6A, APOBEC2, IGKV3-20,
ZNF215, COMMD9, DNASE1L3, RAET1E

Down-regulated or lower (271):
ABCA1, ABCG1, ACADL, ACTN2, ADRA1B, ADRA2C, ADSS1, ANGPT2, ANGPTL1, ANGPTL7, ANKRD12, ANO1, AOX1, APCDD1, APOC1, APOE, ARHGEF26, ASPN, ATP1A2, ATRNL1, B4GALT6, BAG2, BDNF, BMP2, BRK1,
C12orf75, C3orf70, C8orf48, CA3, CAB39L, CACNB2, CARTPT, CASQ1, CASQ2, CATSPERB, CCDC102B, CCL18, CCN1, CD3E, CDH19, CDH8, CDO1, CDR1, CFL2, CHI3L2, CHSY3, CKMT2, CLEC3A, CLEC4E, CNN1,
CNTN1, CNTN3, CNTN4, COMP, COX7B, CP, CPM, CRLF1, CXCL6, CYCS, DDX3Y, DES, DIAPH3, DIO2, DNAH11, DNAJB5, DOK6, DPY19L2, DSP, DTHD1, DUSP26, EIF1AY, ELMOD2, ELOVL4, ENAH,
ERRFI1, F5, FAR2, FAXC, FHL5, FIBIN, FIGNL2, FILIP1L, FLNC, FRRS1, GABRA4, GALNT13, GALNT15, GAP43, GAS2L3, GCKR, GJC1, GKAP1, GNAL, GNG11, GPC3, GPM6B, GPR160, GTSF1, GZMA,
GZMK, H1-2, H4C1, HAND2, HAND2-AS1, HAS2, HBA1, HBB, HLA-DQB1, HLA-DRB1, HLA-DRB4, HRC, HS3ST2, HSPB7, HSPB8, HTR4, ICAM4, IGFBP3, IGSF6, IL13RA2, IL31RA, ITIH5, ITLN1, ITM2C, KBTBD13,
KCNA5, KCTD16, KDM5D, KRT6A, KRT8, LARGE1, LINC00917, LOC100131581, LRRN1, LSM3, LYRM9, MAMDC2, MARK1, METTL24, MRPS17, MTUS2, MYBL1, MYOCD, MYOZ2, NECTIN3, NEGR1, NEK2, NEXN, NGEF, NID2,
NLGN1, NLGN4Y, NOX4, NPR3, NPY1R, NSMF, OLR1, PALS2, PARM1, PCDH11X, PCDH20, PCDH9, PCOLCE2, PCSK1, PDE4D, PDE8B, PDLIM3, PDZRN3, PDZRN4, PEBP4, PERP, PEX39, PGM5, PI15, PLA2G5,
PLD5, PLN, POLR1E, PPA1, PRSS50, PSG2, PTGS2, PXYLP1, RAB23, RAB3D, RARRES1, RASL12, RASSF3, RAX2, RERG, RGS1, RIMS1, RNU2-1, RNU4-1, RNU5E-1, RPL19, RPL26, RPS4Y1, RPS4Y2, RPS6KA6,
RRAGD, RSPO2, RYR2, S100A7A, SAA2, SCARNA10, SCARNA13, SCARNA6, SCARNA9, SCD, SCN2A, SCN3A, SCRG1, SERPINA3, SGCE, SLC16A7, SLC22A3, SLPI, SMPDL3A, SMPX, SNORA20, SNORA23, SNORD114-2, SNORD116-13, SNORD116-21,
SNORD116-24, SNORD116-25, SNORD116-26, SNORD116-9, SNORD15B, SNORD50A, SNORD57, SNORD60, SNORD68, SPATA9, SPRR2A, SPRR3, STAC2, STEAP1, STEAP1B, STK26, TC2N, TCEAL2, TFPI2, TFRC, TIMP4, TLCD4, TMEM126A, TMEM47, TNC,
TNFAIP6, TNNC1, TPH1, TPPP3, TRAT1, TRPC4, TRPC6, TSPAN2, TXLNGY, USP9Y, UTY, VAT1L, VEPH1, VN1R1, VTRNA1-3, ZFY, ZNF204P, ZNF33A, ZNF33B, ZNF675, ZNF860

Study: GSE43292
